Organism: Homo sapiens
Source: Enrichr library Gene Perturbations from GEO
Set type: genes differentially expressed after knockdown, knockout, mutation or overexpression of the named gene
Resource: http://www.ncbi.nlm.nih.gov/geo/

Up-regulated or higher (287):
TUBA1B FUCA1 ENY2 COX7A2L ZWINT TGOLN2 S100A4 RPS18 DOCK2 CD164 ALDH9A1 NDUFB1 VPS26A H2BC12 RPS25 RRM2 PFN1 MYL6 SDCBP DECR1 GRB2 TUBA1C CHMP2A RPS3A PTX3
HPCAL1 TM9SF2 MFSD1 GNG10 RPS16 TKT SLC36A1 SH3BGRL TRMT5 LGALS1 RNASE2 PMAIP1 MSRB1 PFDN5 UBC PSMB9 RPS14P3 RAC2 IFI30 CEBPB CMPK1 ATP6AP1 RAB11FIP1 METTL9 THEMIS2
NUCB2 NDUFA3 S100A6 DYNLRB1 RPS24 PSAP RAP1B CAP1 RPN2 RPS8 SLC38A2 ALDOA HP B2M COX8A ALOX5AP FCGR1BP CD14 SMC1B S100A9 CD53 TYROBP RAB31 RPL18A SNX10
HSBP1 TPT1 RNF139 RPL3P7 PRC1 GNG5 RPS2 RPL36A PTTG1IP HLA-B ATP6V1B2 ACTR3 MNDA HMGB2 MDH1 STAU1 CCR1 WDR26 IGF2R SRP9 RAC1 H4C3 CTSA HSD17B10 UBE2C
NUSAP1 TYMS PRR11 TOP2A SNHG32 KCTD12 MTCH1 SLC25A3 CLIC1 HLA-A IDH1 RPS19 SETP4 GLRX SASH3 EEF1A1 EID1 RRAGD DCK TMEM14B QSOX1 TMBIM4 RAD51AP1 MYL12B ATRAID
ITM2B CRYBG1 LOC728672 RPSA2 BASP1 MORF4L2 YWHAQ RPS7 GNAI2 KPNA2 LMO2 BNIP3L S100P CYB5R3 CMTM6 RACGAP1 TXNIP GALNT7 DAZAP2 RPS17 NBPF11 NDUFA2 CCND3 SNX3 RPL28
RAD21 CSTA CNBP RPS15A RPL6 ATP6V1A FTH1 PGD DBI SET RPL13AP6 TUBA1A LST1 SH3BGRL3 CALM2 COPB1 GABARAP CTNNB1 CHI3L1 RASSF2 CD63 PBK AP1S2 PCNA ACTR2
IPCEF1 TUBA4A PRKCB S100A8 PTPN6 MORF4L1 SMC3 TOMM7 RPS23 CDK2AP1 ANP32B PTPRC UBE2S HMGN2 RPS27 RTN4 PRKAR1A PAPSS1 RPS6 ATP5MG PCBP1 RNF11 PTENP1 INSIG1 PSMB4
MOB1A ACTB LOC100129361 SMC4 H2AZ2 HLA-C CLTC DYNLT1 RPL7 EVI2B PNRC2 RPL5 SEC11A RPL17 RPA3 SEPTIN2 KIF11 CORO1A ICAM3 ARL8B VIM TMEM59 ARPC3 EEF2 TCIRG1
P4HB ATP6V0D1 CES1 BCL2A1 RAB5IF ARPC5 ITGB2 RPL8 LBR EIF1B CDIPT GMFB GNPAT HIF1A RPL27AP6 PRCP CREB3L2 ASPM USP1 TOPBP1 ATP6V0C SAMSN1 PRAME RPL15 RPS28P4
AIF1 IL10RB UBQLN2 DPYSL2 RPL31 VBP1 RPL7A SAT1 RPS20 RGS2 LAPTM5 ARL6IP5 RPS3AP5 ARF4 LGALS3 ID2 GMFG SHCBP1 VAPA CDKN2C ANXA5 HEXB FCER1G HLA-E CD48
FGR FAU RPL29 EEF1G RPL22 ARL6IP1 RPL18 C2CD5 RPLP1 CCL2 MSMO1 LITAF

Down-regulated or lower (313):
ACAT1, ADI1, ADSL, AHCY, AIMP2, AK2, ALCAM, ALG5, APEX1, ARHGDIB, ARL5A, ARPC2, ASS1, ATIC, ATOX1, ATP1B3, ATP5MC3, ATP5PB, ATP6V1G1, BAG1, BCAS2, BEX1, BOLA2, BZW1P2, BZW2,
C1QBP, CALR, CANX, CAPZA1, CCDC59, CCDC86, CCNC, CCNI, CCT2, CCT4, CCT6A, CCT7, CCT8, CD302, CEBPA, CENPU, CFAP298, CFL1, CHORDC1, CIAO2B, CKS1B, CLTA, COQ8A, COX4I1, COX5A,
COX6A1, COX7B, COXFA4, CREG1, CSE1L, CST7, CTSG, CYCS, DCTPP1, DDX1, DDX10, DDX21, DDX39A, DEFA3, DENND10, DKC1, DNAJC12, DNAJC2, DNAJC9, DNTTIP2, DRG1, EBNA1BP2, ECHS1, EIF1, EIF2B1,
EIF3A, EIF3B, EIF3D, EIF3K, EIF4A3, EIF4G2, ELANE, ENO1, ERGIC2, ERH, ERP29, ESD, EXOSC5, FABP5P2, FBL, FKBP4, GAL, GARS1, GCSH, GHITM, GLO1, GPBP1L1, GPI, GPX4, GSPT1,
GTF3A, GYPC, H3-3B, HINT1, HMGB1, HMGN1, HMGN3, HNRNPA1P50, HSP90AA1, HSP90AB1, HSPA8, HSPA9, HSPD1, HSPE1, HSPH1, HYPK, IARS1, ILF2, IMPA2, IMPDH2, IRF8, KARS1, LAPTM4B, LDHA, LDHB,
LOC643287, LOC643576, LOC728900, LOC730107, LPXN, LRPPRC, LRRC59, LSM7, LTA4H, LYPLA1, MCM6, ME2, MEST, MIF, MPHOSPH10, MPHOSPH6, MPO, MRPL15, MRPL17, MRPL3, MRPL35, MRPL4, MRPS30, MRTO4, MT1X,
MT2A, MTHFD1, MTHFD2, MTIF2, MYB, MYC, MYCBP2, NAA15, NAE1, NAT10, NCAPD3, NCOA4, NDUFAB1, NDUFAF4, NDUFB2, NDUFB3, NDUFC1, NDUFC2, NDUFS5, NHP2, NIPA2, NME1, NME1-NME2, NOL11, NOL7,
NOP16, NPM1, NPM3, NSA2, NUCLEOLIN, NUP43, ODC1, P2RY2, PAICS, PARK7, PDCL3P5, PDHA1, PDIA3, PEBP1, PFDN2, PGK1, PHB2, PITPNB, PLAC8, POLR2I, POM121, PPA1, PPIH, PPP1R14B, PRDX1,
PRDX3, PRDX4, PRDX6, PRG2, PRMT1, PRMT5, PRR13, PRTN3, PSMA3, PSMA5, PSMA6, PSMB3, PSMB7, PSMD3, PSMG1, PTBP1, PTDSS1, PTMA, PUS7, RAB32, RACK1, RALBP1, RAP1A, RBPJ, RBX1,
RCC1, REXO2, RHOA, RPA1, RPF1, RPL10A, RPL19, RPL23A, RPL32, RPL34P27, RPS13, RRN3, RRS1, RSL24D1, RTN3, RUVBL1, RUVBL2, SARAF, SERBP1, SLC25A5, SLC35B1, SLC35F2, SLC39A14, SLC39A6, SLC5A6,
SLC7A5, SLIRP, SMC1A, SNRNP25, SNRPD2, SNRPE, SNRPF, SNU13, SOD1, SPCS1, SRGN, SRM, SRP14, SRPRB, SRSF2, SSB, SSBP1, SSR1, ST13, STRAP, SUMO2, SUMO2P3, SUMO4, SUPV3L1, SYNCRIP,
TAF9, TFB2M, TFRC, TIMM10, TIMM13, TMA7, TMEM147, TMEM33, TMSB4X, TNFAIP6, TRAP1, TRIAP1, TRIM69, TSLIG3A, TSN, TUBB, TUBB4B, TUFM, TXN, TXNL1, TXNRD1, UBAC1, UBB, UBE4A, UNG,
USP14, UTP11, UTP20, UTP6, WDR12, WDR83OS, XRCC5, YBX1, YBX3, YWHAH, ZNF593, ZNF706, ZNHIT3

Gene list: GSK3A KD human GSE35200 sample 205
Study: GSE35200
